Organism: Homo sapiens
Source: Enrichr library LINCS L1000 Chem Pert
Set type: genes differentially expressed after treatment with a drug or compound
Resource: https://clue.io/

Up-regulated or higher (69):
CCL25, HTR3A, SH3BP5, ABI2, DTNA, CAPG, IGHM, HAVCR1, ASRGL1, NREP, STXBP1, AASS, ARL4A, CFH, BAHCC1, C2CD5, PTK2B, KCND3, PGGT1B, GRID2, TBC1D1, CDHR1, ELAC2, LOXL1, ZNF586,
MVB12B, HEMK1, ADH5, LIG3, ABCA1, PKP3, ANXA2P1, SPICE1, CPD, LIMCH1, FOXC2, KHDRBS3, HERC6, CYLD, PRY, WASHC3, ALDOB, CDR2L, TRIM13, HSP90B1, FAM13B, FBXO24, ENC1, CEP76, APOE,
ELAVL2, TMEM258, PPCDC, UBQLN2, HSPH1, JPT2, ENDOU, HNF4G, DICER1, KAT7, DVL1, ABAT, UBE2C, ERLIN1, HOMER2, SLC27A3, ATRAID, ADCYAP1, MOCS2

Down-regulated or lower (51):
ADO AFF1 ALDOC ASMT ATF5 ATP5MJ BCAT1 BMP7 CALM1 CALU CAPRIN1 CASP10 CCDC33 CCDC40 CD164 CD3G CELA2B CENPM CGREF1 COPB2 CPNE3 DAXX DCP1A DCPS DENR
DHRS2 DNAH17 DNAJC4 DSCR4 DYRK1B EED EGFR GAP43 GMIP GPR161 HLA-DRA HLTF HROB JMJD6 NRSN2 PCM1 PLEKHH3 PLXND1 PRB1 PUM2 QTMAN RETREG2 RPN1 SGF29 TP53BP1
TRAPPC6A

Gene set: CPC006 MCF7 6H-b675700.cdx-0.04
